benperidol
Homo sapiens, DSigDB

Evidence: expression signature from Connectivity Map microarrays

Down in HL60 cells (1):
SLC16A3

Down in MCF7 cells (2):
SDHC, RAB1A

Up in MCF7 cells (4):
- GNL3L (G protein nucleolar 3 like)
- ATM (ATM serine/threonine kinase)
- ZNF652 (zinc finger protein 652)
- GINS4 (GINS complex subunit 4)

Down in PC3 cells (3):
- ARHGDIA (Rho GDP dissociation inhibitor alpha)
- YWHAE (tyrosine 3-monooxygenase/tryptophan 5-monooxygenase activation protein epsilon)
- HMGA1 (high mobility group AT-hook 1)

Up in PC3 cells (4):
- UTP18 (UTP18 small subunit processome component)
- DNAJB9 (DnaJ heat shock protein family (Hsp40) member B9)
- DDIT4 (DNA damage inducible transcript 4)
- HERPUD1 (homocysteine inducible ER protein with ubiquitin like domain 1)
